# PVRIG

Organism: Homo sapiens
Source: CM4AI KOLF21J CRISPRi Gene Perturbation Atlas, Harmonizome

Up-regulated genes (216):
CBFA2T3, GLIPR1L2, ZNF140, PLAAT3, CBLN3, AGAP2, CES5A, KLRK1, SP6, MYPN, ADGB, SYNE3, TEX2, SLC6A2, MYO1G, CYP24A1, RHEX, KCNIP3, PGR, TPTE, PLAAT4, ZC3H11B, HTR2A, FMOD, KCND3,
C1QTNF1, SLX1A, ACSBG1, SPRN, HSD3B1, GJD2, ZNF280A, CCN6, PHEX, GOLGA6A, PGC, EXOSC9, UTS2R, DUXA, CATSPERZ, COMMD3, PKP2, PROCR, MRGPRX3, HKDC1, SPACDR, GSC, CCNA1, OPRL1, TSPAN1,
SPAM1, IL5, OCM, LRRC31, FFAR1, PENK, RDH8, PCDHA3, ALAS2, TRPM8, PNOC, RTL9, PRR15L, ATP11B, GGT5, GOLGA8R, TCOF1, GLUD2, CYP2D6, FBXO40, FBXO39, TOPAZ1, NIF3L1, GJB2, RBFOX1,
COL1A2, CBX8, RPP14, TYRP1, SCNN1B, ASTN1, CHGA, DNAH11, NPIPA7, TLE5, COL8A2, ZCCHC4, ZAP70, NPFFR1, TXNDC8, IL17B, AMBP, RASEF, MS4A4E, CD160, OPALIN, H2AC20, FANK1, VTCN1, ALDH3B1,
USH1G, ART1, VAX2, SIGLEC15, GPR83, CFC1, ATP6V0E2, GREM1, SLC18A1, MPHOSPH8, KCNE2, SPINK6, C6orf136, STOML3, CD300A, ATP2B3, LRRC10B, XCR1, DPPA3, RASL10A, H3C14, WDFY1, TLDC2, AMTN, ZNF100,
KASH5, BHLHA9, C1orf105, C3orf22, VWCE, RGPD3, MAML2, IL1B, GABRD, GLYATL3, LCN1, AUP1, ADH1B, KAZALD1, GOLGA6L4, EBI3, GPRC6A, FETUB, DDN, EIF4E1B, MNT, PSORS1C2, FAH, LY6G6D, IL10RA,
SIM1, CNBD1, RLN3, MEF2D, MSMP, SLC16A3, SMIM41, PSMA8, ASB5, NUP85, LGALS3, ADAMTSL2, ZXDA, NSUN7, GGCT, GATA1, PARVG, BAZ2B, DNAJC22, PTPRH, ZCCHC18, PIWIL3, PAX6, SLC6A13, OOSP3,
TRIM15, ADGRF5, PDK4, ZNF441, ZNF394, TIGIT, ARHGAP10, HMX3, NGB, SLC22A25, FUNDC1, FAM184B, PTPRQ, CABP7, CERKL, EPPIN, ROBO4, GANC, NPIPA3, ITGBL1, LAMB4, KCNE4, ANKEF1, C17orf113, LYL1,
SLC4A5, CYP4B1, TTC36, HLA-DQA1, F2, DAPL1, FYB2, PDF, SEMA4G, PCDHGB5, RCAN2, ACTA1, DGCR6, ELOA2, TMPRSS11E, CFB
